hydralazine-3621
Homo sapiens, Harmonizome dataset CMAP Signatures of Differentially Expressed Genes for Small Molecules

Set type: small molecule perturbation
Association: gene-small molecule associations by differential expression of gene following small molecule perturbation
Measurement: gene expression by microarray

Increased expression (99):
SP110 ALOX12 SEMA3G RHAG RASA3 C10orf95 SPINK5 CXCL9 UBA7 CDHR2 TRIM48 COL3A1 SCNN1A RPL18 LRRFIP1 COL7A1 PCDHGA10 RIMS3 BICDL1 ING2 OTOR RYR1 GNRH2 BUB1 PDLIM3
NPR2 ZNF639 SURF1 CDK14 KRT17 CYP2C19 PKD2L2 FAM153A TEX15 DDX28 KXD1 BCL2L10 DKFZP434C153 ANGPTL2 LINC00597 GPM6A RPS4Y1 PDLIM7 TNFRSF25 EFNB3 IFI44 FAM182B AQP2 HLA-G TBX3
DGCR2 NR4A1 PLAC4 GAD2 NPC1 EPPIN MAGOH2P SSBP1 C1S MVB12B RPS6KA6 USP22 ATP6V0A2 TIMP3 MARK4 ZFPM2 ATN1 NR2E3 SLC19A1 THSD4 MARS1 GEMIN7 AFF2 TSPOAP1 HR
CYP7B1 ZSWIM1 CALML3 NPTX1 CLCF1 OR10J1 SLC12A4 HS6ST1 SPOCK2 PKNOX2 CD101 ZNF79 EDN1 CYP4F11 MALL GLIPR1 CYTH1 ATF5 CRB1 MTMR8 TAP2 PML MAPRE3 CDH2

Decreased expression (100):
NDE1 IFT140 REM1 VGF EMSY KAT2A OLFML2A PLA2G4C LIF HSD17B1 ZSCAN2 KCNK5 ALG12 NUDT18 ZNF532 SEMA4D TBKBP1 OR2B6 NLRX1 THNSL2 ERN2 HTR1E SPACA9 PGLYRP4 MDM4
ZNF329 UNC119 INKA2 ARHGEF17 COX6A2 A1CF MEFV CSTA AHSP VIPR1 FRS2 GNA14 SMARCD3 BIRC7 PTGER2 HYAL1 EPN1 HOXD11 FBXO31 ENTPD7 SLC5A5 LIME1 GPRASP3 LINC03124 VASH2
TARP ETV7 CD3D SLC9A1 C11orf21 LOC202181 CLCN5 SMPD2 DOK5 ADAMTS12 TCTN1 PIGL ZNF205 CD53 OXTR ONECUT2 ZBTB48 PLA2G2A KDM7A PITPNM1 PPP1R9A CPNE7 TRIM25 GPR27 IL17RA
GABRB2 VAX2 TSC22D4 MCOLN3 SMIM14 DOK2 MFAP2 ARHGDIG BCO1 LHX6 KPNA5 NPTX2 PIM2 C1orf159 IRF1 KCNK12 ARID3B GBP2 H1-3 CRIP1 CEMIP PRKAA2 SSTR4 VPS39 CXXC4
